nimesulide-2112
Homo sapiens, Harmonizome dataset CMAP Signatures of Differentially Expressed Genes for Small Molecules

Set type: small molecule perturbation
Association: gene-small molecule associations by differential expression of gene following small molecule perturbation
Measurement: gene expression by microarray

Increased expression (99):
- GPD1 (glycerol-3-phosphate dehydrogenase 1)
- SEZ6L (seizure related 6 homolog like)
- SULT1A2 (sulfotransferase family 1A member 2)
- RPL23AP32 (ribosomal protein L23a pseudogene 32)
- PKP3 (plakophilin 3)
- ZNF428 (zinc finger protein 428)
- TMEM63A (transmembrane protein 63A)
- CYB561 (cytochrome b561)
- GOLGA2 (golgin A2)
- TTC12 (tetratricopeptide repeat domain 12)
- SAP30 (Sin3A associated protein 30)
- EPS8L1 (EPS8 signaling adaptor L1)
- LRP3 (LDL receptor related protein 3)
- STK4 (serine/threonine kinase 4)
- DNM3 (dynamin 3)
- CADPS2 (calcium dependent secretion activator 2)
- RPS4Y1 (ribosomal protein S4 Y-linked 1)
- EP300 (EP300 lysine acetyltransferase)
- MMP14 (matrix metallopeptidase 14)
- TFCP2 (transcription factor CP2)
- ZNF442 (zinc finger protein 442)
- KIF1A (kinesin family member 1A)
- DYRK3 (dual specificity tyrosine phosphorylation regulated kinase 3)
- LDB1 (LIM domain binding 1)
- SLC1A7 (solute carrier family 1 member 7)
- LMNA (lamin A/C)
- JPT2 (Jupiter microtubule associated homolog 2)
- DHRS9 (dehydrogenase/reductase 9)
- RNF2 (ring finger protein 2)
- ASB13 (ankyrin repeat and SOCS box containing 13)
- APP (amyloid beta precursor protein)
- TFAP2C (transcription factor AP-2 gamma)
- ABCB9 (ATP binding cassette subfamily B member 9)
- FN1 (fibronectin 1)
- TRIM14 (tripartite motif containing 14)
- PPP1R7 (protein phosphatase 1 regulatory subunit 7)
- OR7E47P (olfactory receptor family 7 subfamily E member 47 pseudogene)
- SLC17A7 (solute carrier family 17 member 7)
- TRPC5 (transient receptor potential cation channel subfamily C member 5)
- LOC399491
- SGSM3 (small G protein signaling modulator 3)
- IL15 (interleukin 15)
- APLP2 (amyloid beta precursor like protein 2)
- ASB7 (ankyrin repeat and SOCS box containing 7)
- GUCY1B1 (guanylate cyclase 1 soluble subunit beta 1)
- PDGFB (platelet derived growth factor subunit B)
- PWAR5 (Prader Willi/Angelman region RNA 5)
- CLIC5 (CLIC family member 5)
- CDH3 (cadherin 3)
- RGS4 (regulator of G protein signaling 4)
- CLN6 (CLN6 transmembrane ER protein)
- ABCA3 (ATP binding cassette subfamily A member 3)
- BACH2 (BACH transcriptional regulator 2)
- NCKIPSD (NCK interacting protein with SH3 domain)
- BRF1 (BRF1 general transcription factor IIIB subunit)
- TRIM23 (tripartite motif containing 23)
- GPR3 (G protein-coupled receptor 3)
- LIME1 (Lck interacting transmembrane adaptor 1)
- CYLC1 (cylicin 1)
- LYPD3 (LY6/PLAUR domain containing 3)
- APOM (apolipoprotein M)
- RIF1 (replication timing regulatory factor 1)
- ATP6V0E1 (ATPase H+ transporting V0 subunit e1)
- HOMER3 (homer scaffold protein 3)
- TTC38 (tetratricopeptide repeat domain 38)
- PRPF18 (pre-mRNA processing factor 18)
- ZNF629 (zinc finger protein 629)
- RPL13P5 (ribosomal protein L13 pseudogene 5)
- VIPR2 (vasoactive intestinal peptide receptor 2)
- CDIP1 (cell death inducing p53 target 1)
- MCCC2 (methylcrotonyl-CoA carboxylase subunit 2)
- IGL (immunoglobulin lambda locus)
- LOC202181
- UPF3A (UPF3A regulator of nonsense mediated mRNA decay)
- ITGB5 (integrin subunit beta 5)
- ALDH4A1 (aldehyde dehydrogenase 4 family member A1)
- TNFRSF25 (TNF receptor superfamily member 25)
- THRAP3 (thyroid hormone receptor associated protein 3)
- MCF2L (MCF.2 cell line derived transforming sequence like)
- PLAC4 (placenta associated 4)
- SIAH1 (siah E3 ubiquitin protein ligase 1)
- SLC16A10 (solute carrier family 16 member 10)
- ZDHHC17 (zDHHC palmitoyltransferase 17)
- CD79A (CD79a molecule)
- TIMM50 (translocase of inner mitochondrial membrane 50)
- HRH2 (histamine receptor H2)
- PAK3 (p21 (RAC1) activated kinase 3)
- ZNF277 (zinc finger protein 277)
- IDI2-AS1 (IDI2 antisense RNA 1)
- CNTLN (centlein)
- RHOBTB2 (Rho related BTB domain containing 2)
- RCHY1 (ring finger and CHY zinc finger domain containing 1)
- SOX4 (SRY-box transcription factor 4)
- SORBS2 (sorbin and SH3 domain containing 2)
- CLSTN3 (calsyntenin 3)
- VLDLR (very low density lipoprotein receptor)
- MSX2 (msh homeobox 2)
- NOP14-AS1 (NOP14 antisense RNA 1)
- MIIP (migration and invasion inhibitory protein)

Decreased expression (98):
WDR18, FAM131A, DENND2B, THBS3, RAB3IL1, ODF2, TUBA3D, CNNM1, ANGPTL4, LOC100272216, SLC25A10, F3, GALNT14, BCL2L2, CORO1A, CHCHD7, CIDEC, B3GALT4, ZDHHC11, ZNF551, TARS2, ZNF571, ZNF254, ZNF862, ZBTB25,
H3C2, NPM3, PUS7L, CYP7B1, RPP25, REPS2, PPP1R9A, DYRK4, SLC46A3, SSNA1, ETAA1, NRSN2, HIRA, SETD6, PIGA, HOXA1, TSKU, C3orf52, FHIP2B, GNA13, C1orf159, SAMD9, ZNF606, ZNF174, APOLD1,
MNX1, TMUB2, IGFLR1, PELP1, TNS2, EEIG1, ELOVL4, GPATCH1, AXIN1, SKI, PCYT2, PLAC8, PLEKHM2, KIAA0894, ACADSB, CCDC47, SH2D2A, MXRA8, MTMR12, GRPR, SLC2A6, UBQLN4, FKBP1B, NYNRIN, POLR1HASP,
ADAMTS1, AOPEP, CDT1, CMKLR2, TXLNG, LDAF1, HIKESHI, DDX54, IRF2BP1, TNKS2, POMT2, IRF2, CHPF, ECM1, AEN, TUBA3C, TAF13, CFD, SMU1, ASPSCR1, LYPD1, XRCC1, ZNF696
